Organism: Homo sapiens
Source: Harmonizome dataset CM4AI KOLF21J CRISPRi Gene Perturbation Atlas
Set type: gene perturbation
Association: gene-gene perturbation associations by differential expression of gene A following perturbation of gene B
Measurement: gene expression by RNA-seq

Increased expression (329):
TM6SF1 CD200R1L SPINK2 BTC CRB1 PRSS41 PON1 PKP1 HGF NOD2 CCDC62 NME8 OR2AG1 TMEM100 AADACL3 LRRC56 ADGRE3 PROKR1 EFHB OR2A7 PLCXD3 ARHGDIG SYCP1 LYRM1 SBK2
TPBGL CD274 SOX7 PDE6C NOTO CHADL FGF23 PARP9 UCP3 CACNA1F SLC16A6 LRRIQ1 MUC20 CRYGA TBATA IL6R OXT B3GNT3 PRDM16 MYO1H ITGB1BP2 ATG4A GRP CHRNB2 FAM110D
MYL7 NUDT13 PCGF1 MEI1 FAM86B2 MID2 CEP19 SERF1A GCKR TRPV3 RGL4 CA3 WDR5B GLRA3 PRICKLE3 RGPD6 KCNE3 ATP8B3 TPPP LRFN3 CIMAP2 CAPN9 MYH2 TNNC1 KRT80
SPATA31C2 SPRR2F FMO2 APOBEC3H C1QTNF9B IFIT1B IGSF23 MASP1 NBPF14 ASB2 SLC48A1 OTOA TMOD4 SPATA31H1 LINC02798 CCDC194 MDFIC2 RAMACL H2AC1 GARIN4 GARIN2 VXN SMIM29 TRAPPC14 H4C1
NIBAN3 PNMA8B DEFB108B FOXC1 SPATA22 REP15 LEF1 CYP11A1 MRPL9 OLAH GOLGA6L4 LYSMD2 LCAT ZBTB16 IRF8 LGALS7B TUBA3E ZFP28 MTNR1B KLHL31 OASL RUNX3 TBX6 CD70 HSPA12B
SYT15 KIFAP3 POU2F3 TUBA4B ACE2 GDF5 PNPLA1 HAL STARD6 C3 ZNF862 SLC12A1 LECT2 OAS3 HSPB8 DCLK2 KLF9 TBC1D10C PRM1 TMEM61 TRADD TMED6 TREH CREG2 MRAP
PEBP4 ALDH3B2 GABRR3 PCDHGA7 S100A14 GRK7 FCN3 CIDEC P2RX7 KEL BMX COL28A1 APOH CCDC158 KCNK7 ABCG8 IGFBP3 TCEA3 CDC20B GSTT2B LMOD3 SPATA45 FLRT3 LOXHD1 KCTD19
KLHL10 TYR NAT2 EXD1 PLA2G2C CDC42EP5 HLA-DMB RSPH9 ADAM11 TTC29 ADRA2B PLCD4 CISH TEKT2 GRIN3A KLK6 PRR33 MESP1 OCM ZC3H12A SCNN1B MORN5 PDCD1LG2 PRPH2 INSM1
CTSK ZNF497 GALNTL6 ANKRD31 POU3F4 VWC2L SLC7A7 DHRS9 ELL3 KCTD11 GRIK3 MAFA CYP2C19 SLX1A FRMPD2 REEP6 IRX3 LKAAEAR1 ACADL DNAJB2 IRX1 ZC3H11B GREM2 MST1R RNF39
RUFY4 RAB3IL1 CLVS2 SLC10A4 TRAF3IP3 KRTAP13-4 TECTA FGF4 MEIOB FLNC INPP5J KCNH4 CORIN LRRC38 CARD10 ADGRG6 ZMAT1 CCDC102B C4orf36 ARL16 CALHM6 CFL1 CREBBP CCDC88A TTL
ZNF280C ENDOD1 MICALL2 GAL3ST4 CPXM1 SHQ1 ZNF585B USP42 SLCO6A1 SLC9A9 CRNKL1 EIF3L SYNE2 HAPLN3 AP5M1 PNMA3 RGS6 CD2BP2 ELOB GDI2 BUB1B-PAK6 U2SURP RNF168 WWP2 GOSR1
LARP1 ZNF880 CARHSP1 MXRA7 RTN3 GRIK4 VTI1B ZNF678 TTF2 TRPC1 ZBTB5 RGS5 ZNF45 MIF4GD NAT9 PPP2CA FURIN TBC1D8 LYSMD3 RAB5A CDKN3 EPDR1 RASSF2 CCDC200 NUAK1
YTHDF2 PTPRS C1QBP ARL4A SH2B3 SLC25A36 RNASEH2A RNF6 A2M SH3RF3 LRRC37A FBXO48 ZNF205 CD247 PHKG1 ZNF641 RAB24 FMO5 UBAP1L RDM1 IFIT1 GALNT11 CTCF TYW2 ACSF3
POC5 ARHGEF18 NDUFB5 STAT1

Decreased expression (157):
B3GALT2, TMEM25, SKIDA1, GLRA1, USP21, MAPK8IP2, ZNF501, NAPSA, ZNF14, ASIP, SOX6, AKAP6, PDGFRL, LIG4, NPPC, FUCA1, CA4, TRIM45, KDM6B, CTRL, LIN37, NUDT8, CCDC60, CDNF, ANKRD44,
SUV39H1, TSHR, PNMA6A, C5orf63, C1orf216, SSUH2, MISO1, CRHR2, ANO7, NFATC1, SLC2A4, FGF1, SCUBE2, PEX11G, EEF1AKMT4, H2AC11, H3C10, N4BP2L1, DOK3, NKAIN4, HCN4, LOC124906010, TIFA, ESR1, PLEKHD1,
NOXA1, ANKRD65, CHAC1, SPIN2A, LRRC4C, NEMP1, DUSP19, HECTD3, SNX16, GORAB, PCED1A, CCDC102A, TCTN3, MAP3K4, PPP1R3B, PRKCI, ZDHHC18, RNF122, NPIPB4, MEF2D, RAMP2, GLIPR1L1, CTNNA2, SULT4A1, GCNA,
GRID2, BICRAL, MARCHF7, IFT46, SPIRE2, H2AC16, PRXL2A, MMP15, RGS16, LETM1, NMNAT2, MLST8, INTS6, NPTX1, PSMD12, INSIG2, PIGV, IGSF11, GAS6, MOSPD2, TM9SF1, CTBP2, CGRRF1, DUSP18, CUL9,
CYP4V2, LOC728743, H3C6, CXCL3, GPC1, TMEM265, PAPPA2, SNTG1, SBNO1, SPINK8, PHF2, RAB42, ATL1, COMMD5, PHF21A, GIT2, NUP133, NQO1, BCOR, MAN1C1, TACO1, SFRP1, UBQLN1, MDH1, GOT1,
NUCB2, PIGW, PSTPIP2, MTHFD1L, PPFIBP1, ZDHHC17, LFNG, SOCS2, SLC10A7, SLC16A3, ASPH, PHEX, ZNF233, ARSD, ABHD14A, PCDH9, NPR1, SLC19A3, TLR3, CYB561D2, RBP5, AASS, RAB8B, ARHGAP10, UFD1,
LSM2, ZNF211, EPHB6, ZDHHC9, FANCD2, ANKRA2, ZNF34

Set: FKBPL
FK506 binding protein like. The protein encoded by this gene has similarity to the immunophilin protein family, which play a role in immunoregulation and basic cellular processes involving protein folding and trafficking. The encoded protein is thought to have a potential role in the induced radioresistance. Also it appears to have some involvement in the control of the cell cycle. [provided by RefSeq, Jul 2008] (NCBI Entrez Gene Database, 63943)
